Set: CPC006 HT115 6H-vorinostat-11.1
Species: Homo sapiens
Database: Enrichr library LINCS L1000 Chem Pert
Set type: genes differentially expressed after treatment with a drug or compound
Resource: https://clue.io/

Up-regulated or higher (65):
- ISG20 (interferon stimulated exonuclease gene 20)
- ZNF132 (zinc finger protein 132)
- STK10 (serine/threonine kinase 10)
- RNF19A (ring finger protein 19A, RBR E3 ubiquitin protein ligase)
- IGFBP2 (insulin like growth factor binding protein 2)
- ACO2 (aconitase 2)
- RAB11B (RAB11B, member RAS oncogene family)
- ATP2B3 (ATPase plasma membrane Ca2+ transporting 3)
- COCH (cochlin)
- LILRB3 (leukocyte immunoglobulin like receptor B3)
- IER3IP1 (immediate early response 3 interacting protein 1)
- CELSR3 (cadherin EGF LAG seven-pass G-type receptor 3)
- CLU (clusterin)
- CHRD (chordin)
- CYP2R1 (cytochrome P450 family 2 subfamily R member 1)
- CHMP4A (charged multivesicular body protein 4A)
- TCP10L3 (t-complex 10 like 3 (pseudogene))
- ATAD2 (ATPase family AAA domain containing 2)
- ARHGAP35 (Rho GTPase activating protein 35)
- CAPN9 (calpain 9)
- PTPRF (protein tyrosine phosphatase receptor type F)
- IL22RA1 (interleukin 22 receptor subunit alpha 1)
- INF2 (inverted formin 2)
- ACSBG1 (acyl-CoA synthetase bubblegum family member 1)
- BCL7A (BAF chromatin remodeling complex subunit BCL7A)
- ARHGAP19 (Rho GTPase activating protein 19)
- MIA2 (MIA SH3 domain ER export factor 2)
- BABAM2 (BRISC and BRCA1 A complex member 2)
- WWC2 (WW and C2 domain containing 2)
- KLHL26 (kelch like family member 26)
- TANC2 (tetratricopeptide repeat, ankyrin repeat and coiled-coil containing 2)
- DZIP1 (DAZ interacting zinc finger protein 1)
- CEP104 (centrosomal protein 104)
- ITSN2 (intersectin 2)
- ITGB5 (integrin subunit beta 5)
- CRISP1 (cysteine rich secretory protein 1)
- GPAA1 (glycosylphosphatidylinositol anchor attachment 1)
- APC (APC regulator of Wnt signaling pathway)
- IGFBP1 (insulin like growth factor binding protein 1)
- PLPBP (pyridoxal phosphate binding protein)
- CREBBP (CREB binding lysine acetyltransferase)
- EN2 (engrailed homeobox 2)
- ARHGAP25 (Rho GTPase activating protein 25)
- MEAK7 (MTOR associated protein MEAK7)
- GLP1R (glucagon like peptide 1 receptor)
- GRM1 (glutamate metabotropic receptor 1)
- ENSA (endosulfine alpha)
- APOE (apolipoprotein E)
- NRP1 (neuropilin 1)
- PAGR1 (PAXIP1 associated glutamate rich protein 1)
- ARHGAP33 (Rho GTPase activating protein 33)
- EN1 (engrailed homeobox 1)
- ATXN2L (ataxin 2 like)
- PDE4DIP (phosphodiesterase 4D interacting protein)
- TALDO1 (transaldolase 1)
- SEL1L (SEL1L adaptor subunit of SYVN1 ubiquitin ligase)
- ADCK2 (aarF domain containing kinase 2)
- CCKBR (cholecystokinin B receptor)
- ING1 (inhibitor of growth family member 1)
- ASAP3 (ArfGAP with SH3 domain, ankyrin repeat and PH domain 3)
- CEP68 (centrosomal protein 68)
- B9D2 (B9 domain containing 2)
- IGFBP6 (insulin like growth factor binding protein 6)
- ASPH (aspartate beta-hydroxylase)
- ANKRA2 (ankyrin repeat family A member 2)

Down-regulated or lower (61):
CISD1, GNL3L, ZNF79, HTR3A, NUDT21, TLE1, ZNF821, ZNHIT6, COL4A6, CDSN, CHL1, ADAM22, POLG2, ZNF768, ADRA1A, JMJD6, ABHD2, ATRAID, ZSCAN12, BICD2, ZNF10, RFX5, ATXN10, GPR137, DKFZP434A062,
DSP, CDH3, COL6A1, CAPZB, CYTH1, JADE2, SMNDC1, HSPG2, AKR1C3, PRR15L, CHD3, EVA1B, EPRS1, CTRB2, C2, ELK4, CAD, ZNHIT2, DAXX, CTNND1, NPR2, ZNHIT3, EIF2AK1, C2CD2, ZNF783,
OXA1L, FGFR2, HFE, ADM, AGO2, ARID5B, IL16, DMAC2L, ARID4B, CASP3, AQP1
